CP 94253
Homo sapiens, Harmonizome dataset DeepCoverMOA Drug Mechanisms of Action

Link: https://pubchem.ncbi.nlm.nih.gov/compound/4029677
Set type: drug perturbation
Association: gene-small molecule associations by differential expression of gene following small molecule perturbation
Measurement: protein expression by mass spectrometry

High expression (100):
- CLTA (clathrin light chain A)
- RNPEPL1 (arginyl aminopeptidase like 1)
- HEMK2 (HemK methyltransferase 2, ETF1 glutamine and histone H4 lysine)
- TIMM8A (translocase of inner mitochondrial membrane 8A)
- NEIL3 (nei like DNA glycosylase 3)
- MYH7B (myosin heavy chain 7B)
- FAM20C (FAM20C golgi associated secretory pathway kinase)
- CDKN1C (cyclin dependent kinase inhibitor 1C)
- ISCA2 (iron-sulfur cluster assembly 2)
- CD99 (CD99 molecule (Xg blood group))
- FKBP1A (FKBP prolyl isomerase 1A)
- CALB2 (calbindin 2)
- RNASEH2C (ribonuclease H2 subunit C)
- KCNAB2 (potassium voltage-gated channel subfamily A regulatory beta subunit 2)
- TTC38 (tetratricopeptide repeat domain 38)
- TSPAN3 (tetraspanin 3)
- SIPA1L2 (signal induced proliferation associated 1 like 2)
- LSM11 (LSM11, U7 small nuclear RNA associated)
- FITM2 (fat storage inducing transmembrane protein 2)
- ABLIM3 (actin binding LIM protein family member 3)
- CASKIN1 (CASK interacting protein 1)
- GINS4 (GINS complex subunit 4)
- ACTMAP (actin maturation protease)
- SPC24 (SPC24 component of NDC80 kinetochore complex)
- EPB41L4B (erythrocyte membrane protein band 4.1 like 4B)
- TTLL4 (tubulin tyrosine ligase like 4)
- CNTRL (centriolin)
- NFU1 (NFU1 iron-sulfur cluster scaffold)
- NUP62 (nucleoporin 62)
- RBKS (ribokinase)
- SEMA3B (semaphorin 3B)
- CTDSP1 (CTD small phosphatase 1)
- FBXL8 (F-box and leucine rich repeat protein 8)
- LSM3 (LSM3 homolog, U6 small nuclear RNA and mRNA degradation associated)
- ELK4 (ETS transcription factor ELK4)
- TTC19 (tetratricopeptide repeat domain 19)
- SLF2 (SMC5/6 complex localization factor 2)
- TRIM62 (tripartite motif containing 62)
- FGFRL1 (fibroblast growth factor receptor like 1)
- PPP1R15B (protein phosphatase 1 regulatory subunit 15B)
- GPRC5B (G protein-coupled receptor class C group 5 member B)
- ZNF428 (zinc finger protein 428)
- CNPY2 (canopy FGF signaling regulator 2)
- LYPD3 (LY6/PLAUR domain containing 3)
- CALM2 (calmodulin 2)
- CSTF2 (cleavage stimulation factor subunit 2)
- DNLZ (DNL-type zinc finger)
- IFT22 (intraflagellar transport 22)
- ANAPC11 (anaphase promoting complex subunit 11)
- TANC2 (tetratricopeptide repeat, ankyrin repeat and coiled-coil containing 2)
- TNFRSF6B (TNF receptor superfamily member 6b)
- NEMP2 (nuclear envelope integral membrane protein 2)
- MPV17L2 (MPV17 mitochondrial inner membrane protein like 2)
- B2M (beta-2-microglobulin)
- NUCB1 (nucleobindin 1)
- FGFR1OP2 (FGFR1 oncogene partner 2)
- WHR1 (winged helix repair factor 1)
- PNPO (pyridoxamine 5'-phosphate oxidase)
- ZKSCAN3 (zinc finger with KRAB and SCAN domains 3)
- MKX (mohawk homeobox)
- F8 (coagulation factor VIII)
- REX1BD (required for excision 1-B domain containing)
- GPATCH11 (G-patch domain containing 11)
- BOLA1 (bolA family member 1)
- POLR2I (RNA polymerase II subunit I)
- TNFRSF21 (TNF receptor superfamily member 21)
- BSDC1 (BSD domain containing 1)
- VPS37A (VPS37A subunit of ESCRT-I)
- MDK (midkine)
- HIKESHI (heat shock protein nuclear import factor hikeshi)
- KLHDC2 (kelch domain containing 2)
- COMMD9 (COMM domain containing 9)
- PIH1D1 (PIH1 domain containing 1)
- PRSS8 (serine protease 8)
- C9orf40 (chromosome 9 open reading frame 40)
- NDUFAB1 (NADH:ubiquinone oxidoreductase subunit AB1)
- CHCHD4 (coiled-coil-helix-coiled-coil-helix domain containing 4)
- DST (dystonin)
- ARMC7 (armadillo repeat containing 7)
- RETREG1 (reticulophagy regulator 1)
- CCDC77 (coiled-coil domain containing 77)
- REV1 (REV1 DNA directed polymerase)
- BAG4 (BAG cochaperone 4)
- STARD5 (StAR related lipid transfer domain containing 5)
- C9orf72 (C9orf72-SMCR8 complex subunit)
- VAV1 (vav guanine nucleotide exchange factor 1)
- SYAP1 (synapse associated protein 1)
- CDC34 (cell division cycle 34, ubiquitin conjugating enzyme)
- MCFD2 (multiple coagulation factor deficiency 2, ER cargo receptor complex subunit)
- MID1IP1 (MID1 interacting protein 1)
- MDM4 (MDM4 regulator of p53)
- HAUS4 (HAUS augmin like complex subunit 4)
- CILP2 (cartilage intermediate layer protein 2)
- NCOA1 (nuclear receptor coactivator 1)
- DIABLO (diablo IAP-binding mitochondrial protein)
- NDUFS8 (NADH:ubiquinone oxidoreductase core subunit S8)
- CDPF1 (cysteine rich DPF motif domain containing 1)
- DCTN2 (dynactin subunit 2)
- CGNL1 (cingulin like 1)
- ETAA1 (ETAA1 activator of ATR kinase)

Low expression (100):
HMCN1, EWSR1, ZNF335, AZGP1, MYC, MYZAP, RUBCN, FEZ2, SLC43A3, TMEM179B, F13A1, OSGIN2, ATF6B, TMEM106B, ZNF581, TMPPE, PIM1, RILPL2, RAB26, CEP68, PEX13, CYP1A1, PIP, ACTBL2, IFIH1,
FGB, TREX1, TMEM11, PRKD1, TRIB3, NR1H2, DCLRE1B, ELK3, SUMO2, GLRX, TIMM10, VAMP8, TMPO, MREG, MSANTD4, DISP2, ZNF600, ELOVL1, AKR1C2, PGS1, VHL, EID2, HAL, SYNE3, F10,
GLI4, CABLES1, RNF166, KCTD6, SLC39A8, DXO, PPT1, NAT9, TMEM184A, ENTREP3, SERPINB8, UGCG, MRPL20, ZNF696, MR1, MED28, UBE2G2, MRPS14, BTBD8, TECPR1, NEDD4, CORO2B, EML3, CHTF8, FCHO1,
NR1D2, IGSF8, MTRF1, RGP1, IQCE, IFITM3, BMPR1B, WSB1, VAPA, AMDHD1, IER5L, TMCO1, DNAH12, MIPOL1, ERBB4, ATP7A, ATG14, C18orf32, KLF13, EPHA5, CCND3, HCFC2, AGPAT4, FBXL20, C8orf76
